# Ackr3 Deficiency mouse GSE8710 sample 631

Organism: Mus musculus
Source: Enrichr library Gene Perturbations from GEO
Set type: genes differentially expressed after knockdown, knockout, mutation or overexpression of the named gene
Resource: http://www.ncbi.nlm.nih.gov/geo/

Up-regulated or higher (323):
1200015M12Rik, 1200016E24RIK, 3930401B19Rik, Acsl5, Actb, Actg1, Actn1, Adam9, Adamts1, Akr1a1, Akr1b1, Aldh1a1, Amd1, Ankrd1, Anln, Anxa1, Anxa2, Anxa5, Apcdd1, Apoe, Apold1, App, Aqp1, Arf1, Arhgap11a,
Arl1, Arpc3, Arpc5, Arrdc3, Atp5f1c, B2m, Bgn, Bmper, Bok, Brip1os, C1qb, Calm1, Calm2, Calu, Canx, Capn2, Capn6, Capza1, Capza2, Cbfb, Cbx3, Ccna2, Ccnb2, Cct2, Cct5,
Cct6a, Cd164, Cd44, Cd9, Cdc20, Cdc42, Cdh11, Cdk1, Cept1, Chmp4b, Chsy1, Cks2, Clca1, Cltc, Cnbp, Cnep1r1, Cnih1, Col1a2, Col9a1, Copz1, Crip1, Cse1l, Ctla2a, Ctsl, Ctss,
Cyfip1, Dcn, Ddit4, Dhx15, Dnajc7, Dpt, Dpysl2, Dusp1, Dync1i2, Dynll1, Dynlt1a, E430024C06RIK, Eef1a1, Eef1b2, Eef1g, Egln3, Egr1, Eif2s1, Eif3e, Eif5a, Emc2, Emp1, Eno1b, F2r, Fabp5,
Fam3c, Fndc3b, Fos, Fus, G3bp2, Gask1b, Gdi2, Gja1, Gm10269, Gm11847, Gm12191, Gm12508, Gm19579, Gm3150, Gm6788, Gm8203, Gm8225, Gnai1, Gnai3, Gng10, Golga7, Gpx8, Gtf2e2, H1f0, H2-T23,
H2az1, H3f3b, H3f5, Hapln1, Hba-a2, Hbb-b1, Hmgb1, Hmgcs1, Hmgn1, Hmgn2-ps1, Hnrnpa0, Hnrnpf, Hnrnph2, Hnrnpk, Hpf1, Hsd17b12, Hsp90ab1, Hsp90b1, Hspd1, Ifitm3, Igf1, Iigp1, Ik, Inhba, Itm2b,
Jpt1, Kars1, Khdrbs1, Kitl, Klf4, Klhl9, Kpna2, Lamp2, Laptm4a, Ldha, Lmcd1, LOC100044627, LOC100503721, LOC100504949, Lrrc58, Lum, Mad2l1, Manf, Mcfd2, Mcm4, Mmp14, Morf4l1, Morf4l2, Mrc1, Mrfap1,
Msantd4, Mxra8, Naca, Ncoa4-ps, Ndfip1, Nedd4, Nono, Npm1, Nptn, Nr4a1, Nts, Nudt4, Nuf2, Oat, Oaz1-ps, Ociad2, P4hb, Pabpc1, Paics, Pbk, Pcna, Pcnp, Pdia6, Pgrmc1, Plp2,
Plpp1, Pls3, Pnp, Pnp2, Pomp, Postn, Ppia, Ppib, Ppic, Ppp1cb, Prdx2, Prkar2b, Prmt1, Prnp, Procr, Psma3, Psma4, Psmb4, Psmc4, Psmd12, Ptma, Ptp4a1, RAB1, Rad21, Ran,
Ranbp1, Rap1b, Rbbp7, Rbm3, Rbm7, Rbmxl1, Rdx, Rgs2, Rnaset2b, Rpl10, Rpl10a, Rpl14, Rpl15, Rpl17-ps10, Rpl19, Rpl21, Rpl22, Rpl22l1, Rpl23a, Rpl3, Rpl32, Rpl4, Rpl6, Rpl7, Rpl7a,
Rpl8, Rplp0, Rplp1, Rpn2, Rps19, Rps2, Rps24, Rps26, Rps3a1, Rps4x, Rps5, Rps8, Rpsa, Rspo3, Rtraf, S100a10, Sash1, Sat1, Scara3, Scd2, Selenof, Serinc1, Serp1, Serpinb1a, Serpinb6a,
Serpinh1, Sfr1, Sgk1, Sh3bgrl, Shcbp1, Slc25a5, Slc39a1, Smim15, Snx2, Snx3, Spcs2, Srp54a, Srsf3, Srsf5, Ssr3, Stmn1, Sumo2, Tagln2, Tcp1, Timp3, Tjp1, Tkt, Tmco1, Tmed10, Tmed9,
Tmem165, Tmem176b, Tmem263, Tmsb4x, Tomm20, Tpm4, Tppp3, Trappc3, Tspan6, Tubb5, Tvp23b, Txndc5, Uba2, Uba1, Ugdh, Uso1, Vdac3, Vim, Vmp1, Vps35, Wif1, Ywhah, Ywhaq

Down-regulated or lower (277):
Cox5a, Ackr3, Ogn, Enpp2, Ndufb8, Chchd10, Atp5mf, Csrp3, Tgm2, Pln, Ndufb7, Mcl1, Gm4354, A2m, Pabpn1, Mrpl22, Slc35b3, Sod2, Col6a1, Hnrnpa2b1, Map1lc3a, Eif4a2, Ypel2, Col18a1, Cntd1,
Hadh, Ctnna1, Pisd-ps1, S100a11, Myl9, Wnt4, 6030451C04Rik, Cox6a1, Ndrg4, Col6a2, Ier3, Hint1, Chmp5, Atf4, Ttr, Gm9790, Vps37c, Nme1, Cdc42ep3, Luc7l3, Myh7, Fbn2, Ubb-ps, Atp5pf, Ndufa12,
Vcl, Ppp2r1a, Cyc1, Rpl17, Ctu2, Rplp2, Lgals1, Pdgfra, Rhoj, Ndufs2, Cldn5, Rpl38, Adamts20, Cox4i1, Myl12a, H19, Tpm1, Cfl1, Tmsb10, Ndufv3, Erdr1x, Psmb3, Myl7, Myl2, Cox7a2l,
Selenop, Cox7a2, Ntn4, Pxdn, Ndufc1, Col1a1, Tmem126a, Oaz1, Eif1, Derl1, Rps6-ps4, Pebp1, Mgp, Ndufv1, Adgrf5, Fn1, Cdkn1c, Srl, Rpl26, Sod1, Ubald2, Ccn2, Atp6v0c, Acta2, Fhip2b,
Lpl, Atp5mc3, Pxn, Alb, Ddx17, Rpl28, Afp, Rps14, Rps27rt, Ndufb11, Rpl31-ps12, Rps16-ps2, Col14a1, Bex1, LOC100045848, LOC75771, Eno3, Xist, Cthrc1, Tnni3, Myom2, Enah, Dvl1, Rps29, Klf9,
Ivns1abp, 2310022B05Rik, Zc3h11a, Atp2a2, Plagl1, Tm4sf1, Ero1a, Srrm2, Ckm, Snai2, Uba52, Rps21, Rpl9, Hspb1, Meg3, Trf, Atp5f1a, Rhbdf1, Prpsap1, Gsn, Rpl23, Ndufv2, Rpl39-ps1, Scgb3a2, Uqcrb,
Hcfc1r1, Romo1, Piezo1, Fgg, Myh6, Myoz2, Cryab, Notch1, Ccn1, Smim14, Tnnc1, Tnnt2, 9630010G10Rik, Mfge8, Gja4, Mb, Rnase4, Tmem178, Idh3g, Gm10268, Adh1, Col3a1, Pttg1, Id3, Gng5,
Rpl35a, Ndufa1, Hacd1, Eln, Rasl11b, Rps28, Nme2, Abracl, Heg1, Myh10, Tex10, Atp5pd, Igf2, Rpl24, Fat1, Pgam2, Ldhb, Adm, Rasgrp3, Pgd, Dsel, Nfkbia, Preb, Fmo1, Apoa1,
Col5a2, Fmod, Selenow, Mybpc3, Smad1, Arglu1, Malat1, Mmp2, Gyg1, Ephx2, Myl3, BC094435, Nisch, Htra1, Gm5526, Fnta, Ptgis, Slc7a1, Fgb, Ndufa13, Atp5f1d, Ndufa5, Tuba4a, Tamalin, Pkp4,
Cox5b, Ammecr1l, Nexn, Actc1, Trim28, Ltbp3, Tagln, Prg4, Rpl31-ps17, Actn4, Mdh2, Cox6b1, Snrpe, Dsp, Atp5mk, Rps18-ps6, Ndufa2, Ythdc1, C1qbp, Clk1, Ndufs7, Tnni1, Cpe, Nsmf, S100a16,
LOC100505088, Actn2, Bms1, Vwf, Snhg8, Sptan1, Egfl7, Gm12481, Atp5me, Cyp4b1, Rpl18a, Irf6, Rp9, Ca3, Clu, Fstl1, Rps11, Rps12, Tax1bp3, Sfrp2, 2700079J08Rik, Coch, D15Wsu126e, Smpx, Csrp2,
Gstp1, Txnip

Study: GSE8710
